CRCGN015_MCF10A_48H:K16
Homo sapiens, Harmonizome dataset Carcinogenome Chemical Perturbation Carcinogenicity Signatures

isobutyraldehyde 101.79 um perturbation at 48 h in MCF10A (Carcinogenome)

Set type: small molecule perturbation
Association: gene-small molecule perturbation associations by differential expression of gene following small molecule perturbation
Measurement: gene expression by L1000 assay

Increased expression (13):
- GNAI1 (G protein subunit alpha i1)
- NR3C1 (nuclear receptor subfamily 3 group C member 1)
- TIAM1 (TIAM Rac1 associated GEF 1)
- PRR7 (proline rich 7, synaptic)
- PACSIN3 (protein kinase C and casein kinase substrate in neurons 3)
- FRS2 (fibroblast growth factor receptor substrate 2)
- SRC (SRC proto-oncogene, non-receptor tyrosine kinase)
- GSTZ1 (glutathione S-transferase zeta 1)
- NT5DC2 (5'-nucleotidase domain containing 2)
- CHMP6 (charged multivesicular body protein 6)
- KIFBP (kinesin family binding protein)
- CETN3 (centrin 3)
- TCFL5 (transcription factor like 5)

Decreased expression (6):
S100A8, CCNB1, BAG3, IARS2, RGS16, ATP11B
